Gene list: Cadmium Chloride-2 mg/kg in Saline-Rat-Kidney-5d
Species: Rattus norvegicus
Database: Enrichr library DrugMatrix
Set type: genes differentially expressed in rat or human cells and tissues after a compound
Resource: https://ntp.niehs.nih.gov/drugmatrix/

Up-regulated or higher (300):
Shisa5, Inhbe, Gsta3, Fmo1, Tmem176a, Psma1, Gpx3, Use1, Rab11a, Cdv3l1, Septin4, Cdo1, Ehhadh, Snn, Bckdhb, Swi5, Calm3, Nop53, Ivd, Zfp36l1, Hprt1, Kiaa1191, Fam149b1, Sdcbp, Igfbp3,
Msl2, C17h6orf62-ps1, Hnrnpk, Ankrd13c, Gem, Dab2ip, Ccni, Psat1, Kansl2, Prps1, Epcam, Popdc2, Dync1i2, Ppfibp1, Acadl, Cib1, Acaa2, Btf3, Aldh3a2, Pnp, Slc3a1, Ndufb10, Snrpel1, Eif5, Sec11a,
Sts, Cnppd1, Cth, Pnpla2, Mecom, Ptcd3, Decr1, Tacstd2, LOC494529, Vdac3, Mrps7, Fdft1, Wbp2, Serbp1, Aadat, Tspan8, Gk, Mfn2, Isyna1, Adora3, Gamt, Eif3h, Dnajc9, Adi1, Alcam,
Mrpl9, Lyplal1, Spcs3, Srsf5, Rps8, Wnk4, Tmem150a, Txnip, Pbld1, Cops4, Acss2, Klf15, Kank1, Ppp2cb, Tmpo, RGD1564906, LOC120101643, Id3, Vegfa, Atp6v1c2, Psmb3, Arl1, Npm1, Sptbn1, Ppp1cb,
Churc1, Lrp2, Slc6a18, Rps15, Atp5mc2, Atp6v1a, Rps20, Hp1bp3, Pklr, Rnpep, Snx5, Pttg1ip, Hspa8, Lamp1, Rack1, Tns1, Slc44a4, Rps6, Prodh1, Lgals3, Hnrnpm, Adhfe1, Cp, Hmox1, Rheb,
Odc1, Faap24, Vps25, Ctsf, Clta, Ephx2, Ldhal1, Slc27a2, Ube2b, Tmt1a, Mllt6, Rpl10a, Ftcd, Rps11, Cdh1, Mrfap1, Hacl1, Rpsa, Rnf128, Dcn, Bpnt1, Adam15, Gnb1, Csrp1, Polg2,
Rpl39, Slc38a3, Ctbp1, LOC679725, Puf60, Sf3b2, Zeb1, Slc22a7, Arf5, Wdr13, Acsl4, Nudt16, Nrbp2, Hpn, Bola1, Spp1, Nlgn2, Arf4, Cyb5a, Selenbp1, Adh1c, Ahcy, Slc7a12, Rpl12, Fxyd2,
Mrps35, Plekhb2, Tprg1l, Mpnd, Ip6k1, Pck1, Lzts2, Clcnka, Pld1, Lmbrd1, Serping1, Cnnm3, Acadvl, Manba, Tmem50a, Cyp2e1, Bsg, Mat2b, Plpp3, Nr1h4, Gnmt, G6pc1, Ezh1, Tmem252, Clp1,
Acaa1b, Sds, Atp6ap2, Per1, Depp1, Macrod1, Sult1a1, Ndfip1, Defb1, Sparcl1, Upb1, Inmt, Rbm39, Pgrmc1, Tmem50b, Rap1gap, Ugp2, Pigr, Ranbp1, Glyatl2, Ibsp, Rps3a, Rab11fip3, Cubn, S100a9,
Ccl6, Ezr, Med25, Ddc, Nedd4, Dst, Dpyd, H1f0, Minpp1, Pdia3, Arhgap18, Plat, Rab17, Cdc50a, Plcg1, Emc3, Slc12a2, Ppp1r1a, Tpt1, Canx, Ppp1r1b, LOC100125365, Igfbp5, Slc6a12, Ivns1abp,
Slc13a2, Mrps5, Pole4, Sft2d2, Srsf11, Clk4, Hmga2, Tacr1, Pan3, Klk1b3, Hk1, Tor1aip1, Ren, Atp1b1, Azgp1, Tcp1, Wls, Ptger3, Plau, Ugdh, Nfe2l2, Rbpms2, Serp1, Ece1, Pfdn5,
C13h1orf116, Ephx1, Dsp, Akr1b1, Chd1l, Prpf6, Pah, Crot, Usp2, Rpl21, Slc38a2, Thada, Ctsl, Dhtkd1, Fmo5, Osgin1, Tst, Rpl10, Slco4a1, Cisd1, Lrpap1, Ubqln1, Vdr, Vdac2, Mtarc2

Down-regulated or lower (300):
Abhd17c, Acadm, Acat1, Acsm2, Acta2, Actr10, Acy1, Agtrap, Agxt2, Ak2, Ak3, Akr1a1, Akr7a3, Alad, Anapc11, Anpep, Anxa1, Apcs, Aqp7, Arid2, Arl2bp, Arpc1a, Aspa, Atp5f1a, Atp5f1c,
Atp5f1d, Atp5mc1, Atp5mc3, Atp5mf, Atp5pb, Atp5po, Atp6v0b, Atp6v0e2, Bach1, Bag3, Bkgd, Bnip3l, Bola3, C18h18orf32, C20h6orf136, Calb1, Calml4, Ccng1, Cd63, Ceacam9, Cela1, Ces1c, Cfl1, Chchd3, Ciao2a,
Cisd3, Cltrn, Cmbl, Cmpk1, Cndp1, Cnpy3, Coa5, Col4a1, Col4a5, Col6a3, Comt, Cops6, Cops9, Cotl1, Cox19, Cox5a, Crat, Crtap, Crym, Cstb, Cul3, Cxcl12, Cxcl16, Cycs, Cyp2c11,
Dao, Dcxr, Dio1, Dnajc15, Dnpep, Dpp4, Dpp7, Dusp2, Dusp7, Dynll2, Echdc2, Eci3, Eef1b2, Egf, Ehd1, Eif4e2, Eln, Enpep, Eps8, Erp29, Esd, Espn, Etfb, Etnk1, Fads1,
Fahd1, Fam120a, Fbln5, Fbp1, Fmo3, Folr1, Fth1, Fuom, Galm, Galnt11, Gatm, Gc, Gclc, Ggh, Glod5, Gng13, Gpha2, Grhpr, Gspt1, Gsta2, Gstp1, Gucy1b2, Hadh, Hao2, Hexa,
Hnmt, Hsbp1, Hspe1, Iah1, Idh3g, Igsf11, Katnbl1, Kcna2, Kgd4, Khk, Kifc1, Krt7, Lactb2, Lage3, Larp4b, Ldha, Ldhb, Ldhd, LOC103690178, LOC302085, LOC690109, Lypla1, Mdh2, Me1, Mesd,
Mgat4b, Micos10, Mpc1, Mpst, Mrpl15, Mrpl16, Mrpl17, Mrpl28, Mrpl53, Mrps12, Mrps14, Mrps16, Mrps23, Mrps25, Mrps33, Msmo1, Msrb1, Mtch2, Mtx2, Ndrg1, Ndufa3, Ndufa5, Ndufaf8, Ndufb11, Ndufb5,
Ndufb7, Ndufb8, Ndufs7, Nit1, Nit2, Nme2, Nrep, Ola1, Oplah, Pabir1, Pacc1, Palm2akap2, Park7, Paxx, Pcbp1, Pcolce, Pdcd6ip, Pecr, Pfdn1, Pgam1, Pgap6, Pgk1, Plac8, Plbd2, Ppcs,
Ppfia4, Ppp1ca, Prdx1, Prdx2, Prlr, Proc, Prph, Prxl2b, Psmb7, Psmd2, Psph, Ptgr2, PTHR1, Pyroxd2, Rab5if, Rarres2, Rdh16, Rfk, Rhoa, Rhoc, Rida, Rnf5, Rnls, Rpl32, Rps10,
Rps17, Rps19, Rrp7a, Rtcb, Rtl8a, Samm50, Sc5d, Scnm1, Scoc, Sdhb, Selenof, Selenop, Sephs2, Serf2, Slc16a1, Slc19a1, Slc22a1, Slc22a18, Slc22a2, Slc22a5, Slc25a3, Slc25a30, Slc29a3, Slc2a5, Slc39a8,
Slc4a4, Slc6a8, Slc7a7, Slco1a1, Smagp, Snw1, Snx3, Snx6, Sod1, Sparc, Spats2, Spp2, St3gal5, Stmn1, Sult1c2a, Tbca, Tceal9, Tff3, Tfrc, Tgm2, Thnsl2, Timm10, Tln2, Tm9sf2, Tmem147,
Tmem183a, Tmem205, Tmem256, Tmlhe, Tram1, Trappc1, Tsc22d1, Tsen34, Tspan3, Tuba1b, Tubb4b, Txn1, Ube2j2, UGT1A6, Umod, Uqcc2, Uqcrc2, Uqcrh, Usp5, Uty, Vmp1, Vps51, Wdfy1, Ywhah, Zc3h15-ps3
